Organism: Homo sapiens
Source: Harmonizome dataset Tahoe Therapeutics Tahoe 100M Perturbation Atlas
Set type: drug perturbation
Association: gene-drug perturbation associations by differential expression of gene following drug perturbation
Measurement: gene expression by RNA-seq

Increased expression (100):
- TSC22D2 (TSC22 domain family member 2)
- COL5A2 (collagen type V alpha 2 chain)
- ZEB2 (zinc finger E-box binding homeobox 2)
- SAMD4A (sterile alpha motif domain containing 4A)
- KMT2C (lysine methyltransferase 2C)
- RERE (arginine-glutamic acid dipeptide repeats)
- SF3B1 (splicing factor 3b subunit 1)
- ZFAND3 (zinc finger AN1-type containing 3)
- PLPP1 (phospholipid phosphatase 1)
- PABPC1 (poly(A) binding protein cytoplasmic 1)
- HNRNPA1 (heterogeneous nuclear ribonucleoprotein A1)
- PUM1 (pumilio RNA binding family member 1)
- UPP1 (uridine phosphorylase 1)
- TMSB4X (thymosin beta 4 X-linked)
- PDGFC (platelet derived growth factor C)
- KMT2E (lysine methyltransferase 2E (inactive))
- SRPK2 (SRSF protein kinase 2)
- CDC73 (cell division cycle 73)
- FUS (FUS DNA/RNA binding protein)
- RBFOX2 (RNA binding fox-1 homolog 2)
- PICALM (phosphatidylinositol binding clathrin assembly protein)
- NFIA (nuclear factor I A)
- STRN3 (striatin 3)
- HDAC9 (histone deacetylase 9)
- RAPGEF2 (Rap guanine nucleotide exchange factor 2)
- ZNF217 (zinc finger protein 217)
- ZNF292 (zinc finger protein 292)
- MAP4K4 (mitogen-activated protein kinase kinase kinase kinase 4)
- SUPT5H (SPT5 homolog, DSIF elongation factor subunit)
- BACH2 (BACH transcriptional regulator 2)
- MTF2 (metal response element binding transcription factor 2)
- CCN2 (cellular communication network factor 2)
- JMJD1C (jumonji domain containing 1C)
- ATXN2 (ataxin 2)
- ANK2 (ankyrin 2)
- ANKRD33B (ankyrin repeat domain 33B)
- CRISPLD1 (cysteine rich secretory protein LCCL domain containing 1)
- FNDC3B (fibronectin type III domain containing 3B)
- TRA2A (transformer 2 alpha homolog)
- NFAT5 (nuclear factor of activated T cells 5)
- ANXA1 (annexin A1)
- RYBP (RING1 and YY1 binding protein)
- POLR2B (RNA polymerase II subunit B)
- DSCAM (DS cell adhesion molecule)
- MB21D2 (Mab-21 domain containing 2)
- SMG7 (SMG7 nonsense mediated mRNA decay factor)
- SFRP4 (secreted frizzled related protein 4)
- WSB1 (WD repeat and SOCS box containing 1)
- PLEKHB2 (pleckstrin homology domain containing B2)
- MKLN1 (muskelin 1)
- NAMPT (nicotinamide phosphoribosyltransferase)
- PER1 (period circadian regulator 1)
- PPP2R5E (protein phosphatase 2 regulatory subunit B'epsilon)
- PUM2 (pumilio RNA binding family member 2)
- YES1 (YES proto-oncogene 1, Src family tyrosine kinase)
- FIP1L1 (factor interacting with PAPOLA and CPSF1)
- EIF4A1 (eukaryotic translation initiation factor 4A1)
- AK1 (adenylate kinase 1)
- PACSIN2 (protein kinase C and casein kinase substrate in neurons 2)
- CORO1C (coronin 1C)
- MNAT1 (MNAT1 component of CDK activating kinase)
- TPD52 (tumor protein D52)
- CNOT4 (CCR4-NOT transcription complex subunit 4)
- TMEM64 (transmembrane protein 64)
- RPL4 (ribosomal protein L4)
- FAM171B (family with sequence similarity 171 member B)
- PLK2 (polo like kinase 2)
- PPP4R1 (protein phosphatase 4 regulatory subunit 1)
- GASK1B (golgi associated kinase 1B)
- DDX3X (DEAD-box helicase 3 X-linked)
- NALF1 (NALCN channel auxiliary factor 1)
- NONO (non-POU domain containing octamer binding)
- MED13L (mediator complex subunit 13L)
- ZDHHC17 (zDHHC palmitoyltransferase 17)
- RPL3 (ribosomal protein L3)
- XPO1 (exportin 1)
- OGA (O-GlcNAcase)
- DYRK1A (dual specificity tyrosine phosphorylation regulated kinase 1A)
- CPNE8 (copine 8)
- NCKAP1 (NCK associated protein 1)
- ERRFI1 (ERBB receptor feedback inhibitor 1)
- KDM3A (lysine demethylase 3A)
- SUB1 (SUB1 regulator of transcription)
- ADAM17 (ADAM metallopeptidase domain 17)
- HNRNPDL (heterogeneous nuclear ribonucleoprotein D like)
- UBA2 (ubiquitin like modifier activating enzyme 2)
- DHX15 (DEAH-box helicase 15)
- ACTN4 (actinin alpha 4)
- WASL (WASP like actin nucleation promoting factor)
- MARCHF6 (membrane associated ring-CH-type finger 6)
- PDCD6IP (programmed cell death 6 interacting protein)
- LSM14A (LSM14A mRNA processing body assembly factor)
- RLF (RLF zinc finger)
- RIOK3 (RIO kinase 3)
- FEM1C (fem-1 homolog C)
- EVI5 (ecotropic viral integration site 5)
- FNBP1L (formin binding protein 1 like)
- SEC31A (SEC31 homolog A, COPII component)
- DLX2 (distal-less homeobox 2)
- USP9X (ubiquitin specific peptidase 9 X-linked)

Decreased expression (100):
- COL11A1 (collagen type XI alpha 1 chain)
- CADM2 (cell adhesion molecule 2)
- VIM (vimentin)
- CDH6 (cadherin 6)
- HCN1 (hyperpolarization activated cyclic nucleotide gated potassium channel 1)
- PEG10 (paternally expressed 10)
- RPS6 (ribosomal protein S6)
- GPC3 (glypican 3)
- CTNNA2 (catenin alpha 2)
- COL3A1 (collagen type III alpha 1 chain)
- SLIT2 (slit guidance ligand 2)
- DEK (DEK proto-oncogene)
- NCAM2 (neural cell adhesion molecule 2)
- ARL6IP1 (ARL6 interacting reticulophagy regulator 1)
- HSPD1 (heat shock protein family D (Hsp60) member 1)
- PRRC2C (proline rich coiled-coil 2C)
- SIK3 (SIK family kinase 3)
- COL1A2 (collagen type I alpha 2 chain)
- HS3ST5 (heparan sulfate-glucosamine 3-sulfotransferase 5)
- SNX6 (sorting nexin 6)
- MARCKS (myristoylated alanine rich protein kinase C substrate)
- AHNAK (AHNAK nucleoprotein)
- TOP2A (DNA topoisomerase II alpha)
- POTEF (POTE ankyrin domain family member F)
- ZC3H12B (zinc finger CCCH-type containing 12B)
- PTMA (prothymosin alpha)
- ADGRV1 (adhesion G protein-coupled receptor V1)
- HSPA5 (heat shock protein family A (Hsp70) member 5)
- RASAL2 (RAS protein activator like 2)
- PHF3 (PHD finger protein 3)
- TUBA1B (tubulin alpha 1b)
- ZC3HAV1 (zinc finger CCCH-type containing, antiviral 1)
- RAD51B (RAD51 paralog B)
- CSMD3 (CUB and Sushi multiple domains 3)
- PDIA3 (protein disulfide isomerase family A member 3)
- TPT1 (tumor protein, translationally-controlled 1)
- NUCKS1 (nuclear casein kinase and cyclin dependent kinase substrate 1)
- TMSB10 (thymosin beta 10)
- GALNTL6 (polypeptide N-acetylgalactosaminyltransferase like 6)
- HMGA1 (high mobility group AT-hook 1)
- CTNNA3 (catenin alpha 3)
- TULP4 (TUB like protein 4)
- HMCN1 (hemicentin 1)
- ERBIN (erbb2 interacting protein)
- VPS13B (vacuolar protein sorting 13 homolog B)
- ARID2 (AT-rich interaction domain 2)
- PCDH9 (protocadherin 9)
- CANX (calnexin)
- DOCK5 (dedicator of cytokinesis 5)
- PRRC2B (proline rich coiled-coil 2B)
- TENM3 (teneurin transmembrane protein 3)
- TXNRD1 (thioredoxin reductase 1)
- VGLL3 (vestigial like family member 3)
- MDK (midkine)
- IRF2BP2 (interferon regulatory factor 2 binding protein 2)
- ASH1L (ASH1 like histone lysine methyltransferase)
- DHFR (dihydrofolate reductase)
- ITSN1 (intersectin 1)
- RPS2 (ribosomal protein S2)
- CCDC102B (coiled-coil domain containing 102B)
- FRY (FRY microtubule binding protein)
- MBD5 (methyl-CpG binding domain protein 5)
- TPTE (transmembrane phosphatase with tensin homology)
- SMYD3 (SET and MYND domain containing 3)
- MCL1 (MCL1 apoptosis regulator, BCL2 family member)
- LOC112694756 (uncharaterized LOC112694756)
- DOCK1 (dedicator of cytokinesis 1)
- TARS1 (threonyl-tRNA synthetase 1)
- SCD (stearoyl-CoA desaturase)
- CAVIN1 (caveolae associated protein 1)
- MAP1B (microtubule associated protein 1B)
- SRP54 (signal recognition particle 54)
- GLI3 (GLI family zinc finger 3)
- EIF5B (eukaryotic translation initiation factor 5B)
- LARS1 (leucyl-tRNA synthetase 1)
- TPM4 (tropomyosin 4)
- N4BP2L2 (NEDD4 binding protein 2 like 2)
- CBX3 (chromobox 3)
- RFPL4B (ret finger protein like 4B)
- MACROH2A1 (macroH2A.1 histone)
- MRPS30 (mitochondrial ribosomal protein S30)
- LPGAT1 (lysophosphatidylglycerol acyltransferase 1)
- ATF7IP (activating transcription factor 7 interacting protein)
- RPL35A (ribosomal protein L35a)
- RPL19 (ribosomal protein L19)
- LRRC4C (leucine rich repeat containing 4C)
- TPR (translocated promoter region, nuclear basket protein)
- SLC25A24 (solute carrier family 25 member 24)
- FAM177A1 (family with sequence similarity 177 member A1)
- BPTF (bromodomain PHD finger transcription factor)
- NSD1 (nuclear receptor binding SET domain protein 1)
- BCAS3 (BCAS3 microtubule associated cell migration factor)
- UBE2B (ubiquitin conjugating enzyme E2 B)
- RPL31 (ribosomal protein L31)
- CUX1 (cut like homeobox 1)
- GNAS (GNAS complex locus)
- ADGRL1 (adhesion G protein-coupled receptor L1)
- DCAF7 (DDB1 and CUL4 associated factor 7)
- WDR70 (WD repeat domain 70)
- USP33 (ubiquitin specific peptidase 33)

Set: Ornidazole_NCI-H661
Ornidazole perturbation in NCI-H661 cell line (Tahoe Therapeutics)
